Organism: Mus musculus
Source: Enrichr library SysMyo Muscle Gene Sets
Set type: genes differentially expressed in disease samples or models against controls
Resource: http://sys-myo.rhcloud.com/

Up-regulated or higher (165):
2010001K21Rik, Abhd17c, Acaca, Adipoq, Aldh1b1, Ap1s2, Aqp4, Arf4, Armcx2, Armh4, Asb11, Atp11a, Atp1b1, Atp2a1, Atp2b2, Atrnl1, Azin1, B4galt5, Bmal1, Ca3, Cabcoco1, Cacna1d, Cd1d1, Cd44, Cd74,
Cd81, Cd82, Cdkn1a, Cdo1, Cebpa, Cend1, Cenpf, Cggbp1, Cidec, Clybl, Col1a1, Col4a5, Col6a2, Col6a3, Corin, Creb3l2, Crip3, Cubn, Cxcl13, Cyp2e1, Dcn, Ddx17, Dipk1a, Dnaja1, Dnaja4,
Dnajb1, Dnajb4, Dnajc3, E330017L17Rik, Eeig2, Efhd2, Eif5, Entpd1, Epb41l2, Fam117b, Fasn, Fnbp1l, G0s2, Gfpt2, Gnptab, Gpbp1, Gpi1, H19, Hk1, Hnrnph1, Hp, Hsp90b1, Hspa1a, Hspa1b, Hspa5,
Id1, Ifi27, Igf2, Igfbp5, Iglc2, Iglv1, Islr, Jchain, Kctd15, Klf4, Krt18, Lims2, Ltbp4, Man2a1, Manf, Map3k6, Metrnl, Mmp2, Mpeg1, Ms4a6b, Mtmr4, Mtus2, Mxra8, Nabp1, Nmrk2,
Noct, Nol3, Ntn1, Nudt19, Nudt3, Nup153, Nupr1, Osbpl8, Pabir2, Pfkp, Phlda3, Picalm, Pla2g5, Plekho1, Pmepa1, Pon1, Ppargc1a, Ppp1r1b, Pkd2, Prpf4b, Ptgfrn, Rab5if, Retn, Rfx2, Rtn4,
S100a10, Scd1, Scgb1a1, Scgb3a1, Scpep1, Serp1, Serpinh1, Sfpq, Siah2, Slc16a7, Slc25a19, Slc2a1, Slc35e2, Sort1, Spsb4, Srsf3, Srsf7, Stard5, Sulf1, Synpo2l, Tada2b, Thbd, Timp3, Tmem100, Tmem119,
Tmem164, Tmem35a, Tmem41a, Tmem47, Tnni2, Trim47, Tsc22d3, Ttc17, Ucp1, Upk1b, Vit, Xbp1, Ywhaq, Zbtb35, Zfp385b

Gene set: MGS1197 Murine age2to3mo heart ERRalpha NR3B1 KO v WT GSE7196
Study: GSE7196
